Organism: Homo sapiens
Source: Enrichr library SysMyo Muscle Gene Sets
Set type: genes differentially expressed in disease samples or models against controls
Resource: http://sys-myo.rhcloud.com/

Down-regulated or lower (93):
- SIGLEC10 (sialic acid binding Ig like lectin 10)
- DOC2B (double C2 domain beta)
- IVL (involucrin)
- FAM171A1 (family with sequence similarity 171 member A1)
- BCAR1 (BCAR1 scaffold protein, Cas family member)
- LINC00689 (long independently transcribed non-coding RNA 689)
- BATF (basic leucine zipper ATF-like transcription factor)
- CLIC6 (CLIC family member 6)
- PRODH2 (proline dehydrogenase 2)
- STX1B (syntaxin 1B)
- RP11-83A16.1
- RP11-108L7.15
- SIGLEC9 (sialic acid binding Ig like lectin 9)
- CCDC187 (coiled-coil domain containing 187)
- SLC12A7 (solute carrier family 12 member 7)
- CLDN4 (claudin 4)
- KRT9 (keratin 9)
- ALOX12P2 (arachidonate 12-lipoxygenase pseudogene 2)
- WTIP (WT1 interacting protein)
- SOCS1 (suppressor of cytokine signaling 1)
- SLC38A5 (solute carrier family 38 member 5)
- KIF26A (kinesin family member 26A)
- C5orf46 (chromosome 5 open reading frame 46)
- LRRC75B (leucine rich repeat containing 75B)
- F12 (coagulation factor XII)
- ZNF467 (zinc finger protein 467)
- TNFAIP2 (TNF alpha induced protein 2)
- CEND1 (cell cycle exit and neuronal differentiation 1)
- CRYBB1 (crystallin beta B1)
- SCAMP4 (secretory carrier membrane protein 4)
- ATP10A (ATPase phospholipid transporting 10A (putative))
- FLJ30679 (uncharacterized protein FLJ30679)
- CORO1A (coronin 1A)
- FAM20B (FAM20B glycosaminoglycan xylosylkinase)
- DUSP9 (dual specificity phosphatase 9)
- SCP2D1-AS1 (SCP2D1 antisense RNA 1)
- AP000289.6
- KAZALD1 (Kazal type serine peptidase inhibitor domain 1)
- EPS8L2 (EPS8 signaling adaptor L2)
- TKT (transketolase)
- NACAD (NAC alpha domain containing)
- DAND5 (DAN domain BMP antagonist family member 5)
- SLC5A11 (solute carrier family 5 member 11)
- RP11-492E3.2
- RENBP (renin binding protein)
- B4GALT1 (beta-1,4-galactosyltransferase 1)
- METTL27 (methyltransferase like 27)
- ZNF329 (zinc finger protein 329)
- RP11-273G15.2
- CCDC40 (coiled-coil domain 40 molecular ruler complex subunit)
- TEKTL1 (tektin like 1)
- CCDC85B (coiled-coil domain containing 85B)
- DKKL1P1 (DKKL1 pseudogene 1)
- PDCD1LG2 (programmed cell death 1 ligand 2)
- NCR2 (natural cytotoxicity triggering receptor 2)
- RP11-678G14.4
- CNIH2 (cornichon family AMPA receptor auxiliary protein 2)
- RP11-142C4.6
- RP11-756D7.2
- FSTL4 (follistatin like 4)
- PSKH2 (protein serine kinase H2)
- RP11-18H21.1
- CD6 (CD6 molecule)
- EHD1 (EH domain containing 1)
- RIN3 (Ras and Rab interactor 3)
- SLC5A2 (solute carrier family 5 member 2)
- HHIPL1 (HHIP like 1)
- TMEM252 (transmembrane protein 252)
- PGBD5 (piggyBac transposable element derived 5)
- PGGHG (protein-glucosylgalactosylhydroxylysine glucosidase)
- SYT9 (synaptotagmin 9)
- RP11-426A6.5
- CDKN2D (cyclin dependent kinase inhibitor 2D)
- ACTL7B (actin like 7B)
- LRFN4 (leucine rich repeat and fibronectin type III domain containing 4)
- WNT4 (Wnt family member 4)
- PRMT2IP (PRMT2 interacting protein)
- MYRF-AS1 (MYRF antisense RNA 1)
- CCDC116 (coiled-coil domain containing 116)
- SLC30A3 (solute carrier family 30 member 3)
- LINC00334 (long independently transcribed non-coding RNA 334)
- OR10J1 (olfactory receptor family 10 subfamily J member 1)
- ACTL9 (actin like 9)
- SLC38A1 (solute carrier family 38 member 1)
- MYOD1 (myogenic differentiation 1)
- RP11-84C10.2
- RHD (Rh blood group D antigen)
- NADK (NAD kinase)
- BCORL1 (BCL6 corepressor like 1)
- OPRL1 (opioid related nociceptin receptor 1)
- SAPCD2 (suppressor APC domain containing 2)
- PTAFR (platelet activating factor receptor)
- PLCB2 (phospholipase C beta 2)

Gene list: MGS638 Human skel musc 20wk resistance training age40to60y v age20to30y GSE47881
Study: GSE47881
